# BRD-K64642496_-666_HT29_6.0_h_40.0_um

Organism: Homo sapiens
Source: Harmonizome dataset LINCS L1000 CMAP Signatures of Differentially Expressed Genes for Small Molecules
Set type: small molecule perturbation
Association: gene-small molecule associations by differential expression of gene following small molecule perturbation
Measurement: gene expression by L1000 assay

Increased expression (40):
1060P11.3 AARS1 ASNS ATF3 CDH1 DDIT3 DDIT4 DNAJC10 GARS1 GFPT1 GLRX GPX3 GSTM3 H2AC6 HERPUD1 HMGCR HSPA13 IARS1 IFRD1 INSIG1 LPIN1 MAN1A1 NEAT1 NUCB2 NUPR1
PCK2 PHGDH PITX1 PSAT1 PXDN SARS1 SLC7A5 STC2 TCEA1 TRIB3 TSC22D3 TXNIP VEGFA VGLL1 XBP1

Decreased expression (7):
DEGS1 FOSL1 GPRC5A GRWD1 HPGD NFIB SMAD3
